TYK2 knockdown 96h A549
Homo sapiens, Enrichr library L1000 Kinase and GPCR Perturbations

Set type: genes differentially expressed after knockdown, knockout, mutation or overexpression of the named gene
Resource: https://clue.io/

Up-regulated or higher (300):
TULP2, CHEK1, PRDM10, PIN4, CNOT4, FLOT1, GRIA1, SLC26A6, MGC4859, EML3, RPS4X, CHTOP, UCP1, MRGBP, ZFR2, GUCY1B2, DNAJC4, DNAH17, USP27X, DGCR5, NRXN2, PURG, CACNA1F, OR7E19P, GRIK4,
CTSF, SLC22A17, PREX2, LOC100130354, SNX1, NRIP2, ACTL7B, DESI2, PSMF1, NF1, TNFRSF9, ZNF550, PJA1, PBRM1, F8, NEUROD2, TSPYL2, ZNF484, RPS13, IL27RA, STX11, TEX13A, RIPPLY3, URB1, SIRT1,
PPARD, COLQ, MINAR1, ZNF154, BEAN1, TMEM74B, KCNV1, MYCT1, ZIC4, DRD3, QKI, PRO2012, RPL9, CST8, POLR3E, MVB12B, GRM7, EXOC6B, PRAMEF10, TAS2R7, OR2B2, H2BC3, RPL37, RAVER2, MAPK4,
PPP2R1B, GRK1, BRDT, TBC1D30, FDX1, SUPT7L, CADM3, BTG4, UBXN1, NRL, ALPG, RPL3, RCVRN, GUCA1A, PCDHA10, RBMXL2, FUT7, SYN3, DIAPH3, NFKB2, WRNIP1, ZNF324, MC3R, NUMB, SLC2A4,
GNB5, PHLPP2, GUCY2F, NR2E3, CEP104, ENSA, NLGN4Y, LINC00474, RPGRIP1, UBE2D1, IFNA14, LINC03124, PRMT8, SP3P, DRC8, NRXN3, CTAGE1, KISS1, AMBRA1, GLRA1, KDM4A, KLHL35, TAP2, GRIN2C, TLE6,
QTMAN, PQBP1, AOAH, SEMA6C, VENTX, HHIPL2, VPS53, ZXDB, DTX3, SLC49A3, SEMA3D, EIF5B, FKBP6, RPL30, RPL23A, WSCD2, N4BP3, RBM4, KIR3DX1, APAF1, FNDC8, TNFRSF25, FEZ1, PTPN12, GJA9,
DAB1, SYCE1L, BMP3, AFF2, NR5A1, PHF1, STXBP5L, SLC8A2, SLC1A6, PLEKHA8P1, GHSR, CDKN2D, ATRX, ZBTB7A, SIN3B, NR4A1, CBLN1, SRPK2, CCT8L2, PAFAH1B2, ZNF672, ARHGAP4, SHANK2, GRK4, OTUD4,
KDSR, IL25, STMN3, ST8SIA5, MED14, KRT37, PDCL, PRKAA2, TTC21B, IL6, KRT38, L3MBTL1, HCN4, VWA7, ZNF419, FAU, KDM6B, ZNF609, ROM1, EEF1G, PARP3, PDE1C, DOCK9, CACNA1G, SRPK1,
LOC441601, SUZ12, DOCK3, IQSEC2, H2BC13, CTAGE11P, ASIC3, C8orf44, SMIM2, TRIM8, PGK2, TACR1, ARHGEF12, RYR2, DOC2A, BTN2A2, TSKS, HNRNPM, SLC68A1, CFAP74, HPCAL4, FRMD4B, KCNA2, ZNF224, HDAC6,
CPSF6, SOCS3, MAPK8IP3, RFPL1S, HSD17B14, NEUROG3, PLA2R1, NPR2, GNAT2, HCG4, C2CD2L, FBXO41, HERC2P3, IRGQ, TTLL5, BRSK2, SUGP1, MEF2D, INPP5K, CBFA2T2, TRBC2, GRID2, ARHGEF11, HSF2BP, LAMA1,
WAPL, ITSN2, DYNC2I1, LPCAT3, C1orf21, RPS24, SEZ6L, CAMSAP1, KRT81, SNTB2, MECP2, LRIT1, RAB40A, TPT1, MIF, NDUFAF5, IL17A, MBL1P, SHCBP1L, PITPNA, ZBTB22, RPL13, SRRT, CTPS1, GABARAPL3,
ROBO3, LILRA6, PPP1R14D, FEZF2, INHA, GPATCH8, GLI1, NRXN1, THPO, TRAV8-3, ANGPTL7, ISG20L2, IL1A, NINL, OPLAH, RRH, CDK13, LOC157562, MAGEA11, MAPKBP1, F13A1, RND2, EIF2B4, PRPS1L1, HINFP

Down-regulated or lower (300):
ADAM20, ADAMTSL2, ADGRE3, ADM2, AFDN, AGFG2, ALX4, AMBN, AMBP, ANGPT4, ANGPTL2, AP3B1, AP5S1, APBA1, APC, AQP2, ARHGAP1, ARK2N, ARSB, ART1, ASIP, ASL, ATAD3A, ATG10, ATOH1,
ATP2B3, ATPAF2, B3GALT5, B4GALT2, B4GALT7, BAIAP2, BFSP2, BIRC5, C10orf95, C14ORF56, C1orf174, C6orf15, C8A, CA5A, CACNB1, CAMK2A, CAPN10, CASR, CCAR2, CCDC134, CCDC57, CCDC85C, CCKAR, CD40LG, CD5L,
CDK5R2, CENPM, CENPO, CFAP70, CHRND, CHRNE, CINP, CIRBP, CLEC4M, CLN6, CNGB3, CNN2, COA7, COQ3, CREB3L1, CRTC1, CRYGA, CTC1, CYP1A2, CYP2A7P1, CYP2F1, CYREN, DAG1, DARS2, DCTN5,
DHX34, DIO3, DNMT3L, DOCK5, DOLPP1, DRD2, DRP2, DUS2, DYRK1A, EFR3B, ERCC8, FAM153A, FAM66D, FAM76A, FCN2, FGF5, FGF6, FGF8, FLJ13224, FOXL1, FSHR, FSTL4, GABRR2, GART, GEMIN7,
GFER, GID8, GIN1, GJA8, GNAO1, GOSR2, GPR21, GRIN2B, GRK2, GRM2, GSN-AS1, GTF2A1, GUCA1B, H2BC15, H3C3, HABP4, HBBP1, HCN2, HES2, HEYL, HGH1, HIVEP3, HMGXB3, HNF1A, HNF4A,
HOXC13, HTR1D, HTR1E, HTR4, IGHG1, IL17RC, INSRR, ITFG2, ITGAE, IVD, KALRN, KAZALD1, KCNA4, KCNJ4, KCNQ3, KDELR2, KIF1A, KIR2DL1, KLF12, KLF15, KNTC1, KREMEN2, KRT33A, KRT9, KSR1,
LBX1, LLGL1, LMX1B, LOC100129648, LOC100288594, LOC100506571, LOC729164, LOC80054, LPAL2, LRRC75B, LRRN2, MADCAM1, MAN2B1, MAP3K10, MAPK8IP1, MASP2, MBD5, MED20, MKS1, MMP24, MNX1, MOGAT2, MORF4L1, MOS, MRTFA,
MTHFR, MTNR1B, MUC8, MVK, MYO15A, MYOD1, NAGLU, NCAPH2, NCLN, NCS1, NDOR1, NDST3, NECTIN1, NEU3, NKX2-5, NOC4L, NOP14-AS1, NPHS1, NPY4R, NTRK3, NUDT7, OCLM, ODAD2, OGFOD2, OR10C1,
OSBPL7, OSGEPL1, OXSM, PADI1, PAK4, PAX1, PBOV1, PCBD1, PCDHB1, PCDHGA11, PCIF1, PDGFRA, PEX10, PFKFB4, PHF24, PIGO, PIK3R2, PLCH2, PML, POLR2D, POU3F4, PPCDC, PRDM8, PRKAR2A, PRLR,
PRMT2, PRODH2, PROZ, PRR34, PRRX2, PTGIR, PUS7L, RAB3GAP2, RAB3IL1, RARA, RASSF7, RAX, RBBP9, RECQL5, RGR, RHO, RMND5B, RPA2, RPL23AP53, RPS6KA4, RREB1, RSPH6A, RTEL1, SCAND2P, SEC14L3,
SEC22A, SFT2D2, SHPK, SLC12A3, SLC18A3, SLC1A2, SLC22A14, SLC39A9, SLC45A2, SLC5A5, SLC66A1, SLC66A3, SLC6A7, SLCO1A2, SLCO5A1, SMAD5, SMAD9, SNX11, SPAG11A, STOML1, STX17, TBL1Y, TBX5, TCOF1, TCP10L3,
TEDAR, TEX13B, TFAP4, TNK2, TNR, TOLLIP, TOM1L2, TOP3A, TPSD1, TPSG1, TRMT61A, TTC22, TYRO3, UBE2D4, VPS33A, WNT6, XYLB, YIPF2, YWHAH-AS1, ZFPL1, ZNF324B, ZNF639, ZNF688, ZNF821, ZSWIM1
